BRD-K02822062_CT-200783_HEC108_6.0_h_10.0_um
Homo sapiens, Harmonizome dataset LINCS L1000 CMAP Signatures of Differentially Expressed Genes for Small Molecules

Set type: small molecule perturbation
Association: gene-small molecule associations by differential expression of gene following small molecule perturbation
Measurement: gene expression by L1000 assay

Increased expression (58):
- 1060P11.3
- ANKRD10 (ankyrin repeat domain 10)
- ATF6 (activating transcription factor 6)
- ATP11B (ATPase phospholipid transporting 11B (putative))
- ATXN7 (ataxin 7)
- AZGP1 (alpha-2-glycoprotein 1, zinc-binding)
- C1QA (complement C1q A chain)
- C1QB (complement C1q B chain)
- CA2 (carbonic anhydrase 2)
- CADM1 (cell adhesion molecule 1)
- CD200 (CD200 molecule)
- CHI3L1 (chitinase 3 like 1)
- CLIC4 (CLIC family member 4)
- CNOT4 (CCR4-NOT transcription complex subunit 4)
- CORO1A (coronin 1A)
- CPE (carboxypeptidase E)
- CREB1 (cAMP responsive element binding protein 1)
- CX3CR1 (C-X3-C motif chemokine receptor 1)
- DAB2 (DAB adaptor protein 2)
- DNAJB1 (DnaJ heat shock protein family (Hsp40) member B1)
- EMX2 (empty spiracles homeobox 2)
- GEM (GTP binding protein overexpressed in skeletal muscle)
- GUCY1A1 (guanylate cyclase 1 soluble subunit alpha 1)
- HERPUD1 (homocysteine inducible ER protein with ubiquitin like domain 1)
- HMOX1 (heme oxygenase 1)
- HSPA6 (heat shock protein family A (Hsp70) member 6)
- JCHAIN (joining chain of multimeric IgA and IgM)
- JMJD6 (jumonji domain containing 6, arginine demethylase and lysine hydroxylase)
- KPNB1 (karyopherin subunit beta 1)
- MARCHF6 (membrane associated ring-CH-type finger 6)
- MED13 (mediator complex subunit 13)
- MTF2 (metal response element binding transcription factor 2)
- NIBAN1 (niban apoptosis regulator 1)
- NR4A2 (nuclear receptor subfamily 4 group A member 2)
- NRCAM (neuronal cell adhesion molecule)
- PAFAH1B1 (platelet activating factor acetylhydrolase 1b regulatory subunit 1)
- PLTP (phospholipid transfer protein)
- PRKCI (protein kinase C iota)
- PRKX (protein kinase cAMP-dependent X-linked catalytic subunit)
- PTGS1 (prostaglandin-endoperoxide synthase 1)
- RGS1 (regulator of G protein signaling 1)
- RYBP (RING1 and YY1 binding protein)
- SCGB2A2 (secretoglobin family 2A member 2)
- SERPINA1 (serpin family A member 1)
- SERTAD2 (SERTA domain containing 2)
- SH3GLB1 (SH3 domain containing GRB2 like, endophilin B1)
- SMAD1 (SMAD family member 1)
- SNX7 (sorting nexin 7)
- SRSF11 (serine and arginine rich splicing factor 11)
- TLE4 (TLE family member 4, transcriptional corepressor)
- TTC3 (tetratricopeptide repeat domain 3)
- TXNL4B (thioredoxin like 4B)
- TXNRD1 (thioredoxin reductase 1)
- TYROBP (transmembrane immune signaling adaptor TYROBP)
- UBE2J1 (ubiquitin conjugating enzyme E2 J1)
- VPS72 (vacuolar protein sorting 72 homolog)
- XIST (X inactive specific transcript)
- YTHDF1 (YTH N6-methyladenosine RNA binding protein F1)

Decreased expression (40):
POLR2K CHN2 CDC25B MICALL1 REG1A CAST EML3 ISG15 PARP12 DSP TM7SF2 DDB2 SLC11A2 MX2 TSPYL5 CNPY2 PALLD PPP3CA DDX3Y EIF1AY MRPL12 IGFBP3 PLAU CLDN1 EMP3
THBS1 GOLGA8B ASPH CHPT1 RARRES1 NFIB EXOSC4 CIB1 GRWD1 AMDHD2 UCHL1 GOLGA8A IFI6 SKIC2 SFRP1
